Organism: Homo sapiens
Source: Enrichr library L1000 Kinase and GPCR Perturbations
Set type: genes differentially expressed after knockdown, knockout, mutation or overexpression of the named gene
Resource: https://clue.io/

Up-regulated or higher (300):
SOX10, GSE1, ADORA2B, TRPC5, LIG3, TFCP2L1, MGAT1, NUDT7, RPL5, LIG4, RNF208, MRTFA, NOL6, TUBBP5, GPR3, TOX, MEP1B, C1orf216, TTLL5, GJB1, RPS14, MTNR1A, H2BC15, FAM182B, STAU2,
MAP3K10, ZNF37BP, LOC100130741, ZFP36, PPARA, PLXNB1, APEX2, MAST1, ELP6, HOXB3, DKFZP547G183, RIMS3, MRPL18, CNGB3, ATN1, ARL4D, AIRE, INO80D, POU1F1, MT4, MRTO4, PMS2P1, LDAH, PRDM16, EYA1,
KRT35, SCNN1D, GSTT1, TBCD, MCM3AP, CRYBA4, AP4E1, SERPINI2, H4C7, TOP3A, SPACA1, OR3A2, KRT19P2, PDCD5, CPLANE2, DNAJB12, CSN2, MSH4, PRR11, WDR77, IFNA17, MORC1, FAS, PATZ1, SLC12A6,
WRNIP1, TRIM48, FASTKD4, EPAS1, SZT2, SLC2A4, ZFP69B, CDK2, TRO, TAB1, FOXN1, FBXO40, NEU2, MIP, KCNA1, GOLGA2P5, CLBA1, ZNF549, KIF26B, CHRNA10, ATXN7L1, CPEB3, DAXX, MYEF2, MMACHC,
CDK5R1, HUWE1, SNRNP70, NPY6RP, DDX18, P2RX2, TLX2, LOC100499177, PELP1, ZNF391, PIK3C3, COL2A1, CUL7, CAPN9, PACS1, FKBP4, DOC2A, HMG20A, PVRIG, TIMP2, SLC5A5, RAVER2, CSPP1, ACSF2, RAB6B,
SPARCL1, PDE6C, SCNN1G, CFAP46, PRELID3A, BPESC1, SRC, NXF3, PREB, RPS29, KRT8P12, PGAP4, COA7, MAU2, ETAA1, MGC4859, ACE, SLIT1, RPS2, SYCE1L, NPAP1, CDKL3, DNAAF1, AP1AR, NDEL1,
RPL6, SDHAF3, MC3R, SIGLEC5, GPR85, NEURL1, IGBP1, GP5, HDAC6, RPP14, TNK1, THOC5, H3C11, SLC45A2, HDLBP, DCC, SCRT1, QPCTL, HSP90AB1, FARSA, BRF1, ZNF132, WIZ, BRSK2, SIRT6,
LOC1720, LONRF3, ACTL7A, CEP57, LAMTOR5, OR52A1, RPF1, GPC1, TIMM17A, GUCY1A2, AKT2, KCNK15, HECW1, CCL17, QTRT1, PDE1B, OCA2, RFPL1, HPCA, SYT5, CTC1, CSPG5, SAMD9, MAP2K5, ZNF471,
NDUFB4, SLC43A3, CCL22, PSORS1C1, FRMD8, BCL2L1, KIDINS220, LOC100507164, SLC39A9, SH3GLB2, KCNMB2, PCMT1, ALPL, POLR1B, NPHS2, RIPOR2, BRD8, GGTLC2, SNTG2, GPR21, PACC1, AP1S2, EPCIP, HYDIN, MS4A5,
HAUS6, KCNJ14, MLLT3, SCRN3, C3orf36, OR7C2, CDKL5, EPB41L5, KSR1, MAGEC2, ITPA, B3GALT2, MTMR8, TNFSF11, HES2, APOOL, ZYX, OR3A3, KLHL18, IFNA7, GOLGB1, POLM, LOC100134713, KCNJ2, GAS8-AS1,
WDCP, TSSC4, B9D1, TBC1D30, EXTL3, GBE1, OR2J2, INTS1, YY2, ZKSCAN5, SYK, DBNDD1, NEUROD4, KIAA0408, RPS3A, HERC2P3, PSMA1, SEC62, PRKD3, DSTYK, MAGEL2, KRT84, EEF1AKMT2, TNN, PLLP,
POU3F4, CCDC40, DPP6, NOP16, CACNG1, GUCY1B2, TMEM47, APC, CGREF1, CACNA1E, OGFOD1, OR7A5, NUP160, DHRS7B, DCLRE1B, TBC1D19, ZNF225, NCDN, USP29, WARS2, RCHY1, ALDOC, HCRTR1, ZBED8, GLO1

Down-regulated or lower (300):
RADX, MRNIP, CHST12, TOLLIP, MTO1, CTPS2, RND1, CYP2C19, CRYGC, SH3BGRL3, GON4L, OR11A1, MICALL1, BORA, H3C2, MED4, KIF24, ZP2, IL36A, GHRH, SLC26A4, TBL3, LRRC20, SAXO6, CES1P1,
POLR2B, LOC80054, ADCY1, CLEC16A, OGFOD2, LOC100287483, PNRC1, BNIP1, ST3GAL1, LINC00328, PARG, IGHG1, DNAJC22, RAD23A, CARD10, OR12D2, PRX, PIGC, CKB, MATN4, DZIP3, SNTB2, GPT, IFT38, BUD31,
CLEC2D, KRT3, PPP4R3B, GJB4, ZNF358, GET1, DIAPH1, SLC25A14, GABPA, HIF1AN, MAP2K4, KIF21B, TNFRSF17, UXS1, PINK1, MGAT4A, KEL, TAGLN3, ERC1, TUSC2, CHPF2, CACNA1I, DDR2, HLA-C, SDC1,
TMEM123, TBX2, MAGED1, CNTNAP1, H2AC17, PKD2L2, DLX4, ATP6V0E1, INPP5J, BRCC3, COX5B, MRPL22, SPATA6, DUSP14, UFL1, SCIN, TCEAL1, ICMT, FLJ13224, ATP7B, DUX1, ZNF430, LOC729799, GNL3L, RAB4A,
ITGA2, LINC03124, HNRNPUL2, DMP1, NELFB, TIMP1, GNA11, DRD4, VAMP4, TMCO1, GCGR, ADAM22, DLX2, SNIP1, OPRL1, OXT, PTGDR, WWC3, RPIA, OGN, UCHL5, DERL2, GLE1, ZFP37, FBXW11,
SH2B1, TRPM6, DPP3, UBE2I, FAM66D, CTDSPL, COL1A1, CEP83, OR7A10, OVOL2, TCL1A, SLC6A5, VPS13B, COL3A1, FGF7, TIMM10, VPS37C, MICOS10P1, NR0B1, LIM2, TDP2, DHRS3, OR7E19P, CCKAR, USP47,
NECTIN2, CDK17, SIX5, HDAC4, MAPKAPK2, N4BP2L2-IT2, UBB, SPRY4, ARHGAP1, TIGD6, KIAA1654, RAP1A, RRAGC, H4C4, PPP1R3D, NDUFS4, HERC2, SGSH, ACTR5, STK11, DUSP9, MAP1LC3C, NOP14-AS1, MIPEP, C9ORF38,
ERCC5, TRPA1, KIF15, CEP43, TRAC, PDE6B, FBXL18, NKX2-8, OR1F2P, YJU2B, CRTAM, ZZEF1, TPTE, B4GALT2, ARL3, DDX31, PEX3, SYNJ1, CEBPB, LOC644450, PCDHA10, LTK, GLA, RNH1, CD44,
EVPL, TMBIM4, SLC35F5, PCDHB3, OR1E1, ISCA1, CDH18, VIM, PIK3R3, ZNF675, RAP2B, IGFBP2, DMTN, CYP3A43, KLRD1, ZNF148, KLHL20, RERE, SPART, RGSL1, PRSS1, KRTAP5-9, USO1, MMP27, TAL1,
SFRP4, NUP42, KIR2DL5A, HLA-E, TUBB1, PCTP, PREPL, MYOG, NEMP1, YWHAZ, GZMH, POU6F1, CD160, ZNRD2, CASP4, MACF1, FAM182A, RHEB, STEEP1, CCDC69, ROBO4, PEX10, TRIM58, ALG13, GMCL1,
OTOF, EXOC6B, CUEDC2, MYH15, VILL, B3GNT4, WTAP, KLRC4, SLC6A7, ZBTB25, GLRA2, KXD1, TRBC1, H2BC4, CNOT8, ANXA2, KIAA0232, PTGER1, CYP2R1, SYNGR3, EYA2, BCL2, MMP7, IRF2, GFI1,
NDUFV2, CRYGA, CDKN2D, BEAN1, NCBP3, FANCE, CEP104, CUTC, OGG1, TENM1, ANXA13, BBS7, IL2, UNC119B, PLEKHB2, ATPAF2, SCG2, IL3, NAA60, GDF15, TXLNGY, TOMM40, SAFB2, HADH, NFAT5

Set: GPR133 knockdown 96h HCC515
